Organism: Rattus norvegicus
Source: Enrichr library DrugMatrix
Set type: genes differentially expressed in rat or human cells and tissues after a compound
Resource: https://ntp.niehs.nih.gov/drugmatrix/

Up-regulated or higher (338):
Aadat, Abcb11, Abcb6, Acaa1b, Acaa2, Acadl, Acadm, Acads, Acadvl, Acat1, Acox1, Acta2, Adh1c, Adh4, Adhfe1, Adora1, Adtrp, Auh, Agt, Aifm1, Akr1a1, Akr7a3, Alad, Alas1, Aldh6a1,
Amfr, Ang, Ankrd13c, Aox1, Ap2m1, Apcs, Apoa1, Apoa2, Arf4, Arf5, As3mt, Asgr1, Asgr2, Asic3, Atp5f1a, Atp5f1c, Atp5mc1, Atp5po, Atp6v0b, Avpr1a, Banf1, Bcap31, C17h6orf62-ps1, C1qbp, C2,
C3, C4bpb, Carhsp1, Cavin3, Cd74, Cela1, Ces1e, Cfl1, Chmp5, Clpx, Clta, Cltc, Cmbl, Coq9, Cox18, Cox5a, Cpq, Cpt1a, Cr1l, Crym, Cth, Ctsh, Cxcl9, Cyp1a2, Cyp2c11,
Cyp2c22, Cyp2c6, Cyp3a18, Cyp3a23-3a1, Cyp4f6, Dctpp1, Ddx27, Decr1, Depp1, Dgat2, Dhtkd1, Diaph1, Dnpep, Eci3, Eef1b2, Eef1g, Ehhadh, Eif3h, Eif4ebp1, Emc10, Emc3, Ephx1, Ephx2, Esd, Etfb,
F10, Fabp1, Fabp7, Fads1, Fads2, Fahd2a, Fam162a, Fbxw5, Fcgrt, Fetub, Fgb, Fh, Ftcd, Fth1, Furin, Gabarap, Gamt, Gars1, Gch1, Gchfr, Gck, Gckr, Gclm, Gjb1, Glul,
Glyatl2, Grpel1, Gsta2, Gstm1, Gstp1, Gstt3, Hacl1, Hadh, Hadhb, Hexa, Hibadh, Hmga2, Hmgcr, Hmgn1, Hnrnpk, Hp, Hprt1, Hsd17b10, Hsd17b2, HSD3B, Hspb3, Hypk, Ibsp, Icam1, Idi1,
Itih3, Itih4, Katnbl1, Kcna2, Klkb1, Lamtor4, Ldha, Ldhal1, Lgals8, Lhpp, Lipc, Lrpprc, Lypla2, Mdh2, Mfn2, Mgmt, Micos10, Mif, Mogs, Mrpl16, Mrpl30, Mrpl41, Mrps12, Mrps25, Mrps28,
Mrps35, Mta2, Mtx2, Napa, Naxd, Ndfip1, Ndufa3, Ndufa5, Ndufb5, Ndufb7, Ndufs2, Ndufs6, Ndufv2, Ninj1, Nipsnap3a, Nit1, Nme2, Nop10, Nptxr, Nqo1, Nrep, Nsun2, Nupr1, Oplah, Orm1,
Os9, Osgin1, Pacc1, Park7, Pbld1, Pcbp1, Pccb, Pck1, Pdia3, Pebp1, Pemt, Perp, Pgam1, Pitpnb, Pklr, Plbd1, Plbd2, Plekhb1, Plpp2, Pmvk, Ppcs, Prdx1, Prelid1, Proc, Prph,
Psma5, Psma6, Psmb10, Psmb3, Psmb4, Psmb7, Psmb9, Psmd2, Psme2, Pts, Pxmp2, Rab5if, Rack1, Raly, Ran, Rbbp7, Rbis, Rdh10, Rdh16, Reep6, Retsat, RGD1564906, RGD1565157, Rida, Rnase4,
Rnf10, Rpl10, Rpl12, Rpl23, Rpl29, Rpl32, Rpl35a, Rpl6, Rps10, Rps11, Rps15, Rps20, Rps5, Rps7-ps20, Rps8, RT1-Da, Samm50, Scarb1, Scn4a, Sdc2, Sdf4, Sdhb, Sec11a, Serpina3n, Serpina7,
Shfl, Shmt2, Slc10a1, Slc22a1, Slc22a7, Slc25a33, Slc38a3, Slc6a13, Smpdl3a, Snrpb, Snrpel1, Sod1, Son, Sqor, Stard10, Stard7, Stmn1, Suclg1, Sult1a1, Sult1e1, Sult2a1, Swi5, Tacr1, Tfam, Timm21,
Timm8a1, Tm9sf2, Tmem134, Tmem147, Tmem14c, Tmem150a, Tmem183a, Tmem97, Tnfsf12, Tpsb2, Tpt1, Tsen34, Tsku, Tspan31, Tuba1b, Tubb4b, Ugdh, Ugp2, UGT1A6, Upb1, Uqcrh, Urod, Usf2, Vdac2, Vdac3,
Vmp1, Vnn1, Vrk3, Vtn, Wbp2, Wdr83os, Wsb2, Xpo1, Ybx3, Ywhah, Zc3h15-ps3, Zfand6, Zfp638

Down-regulated or lower (262):
Abi1 Acad8 Acly Acox2 Acsl1 Adi1 Adipor2 Adra1b Agxt2 Ahdc1 Akr1c14 Akr1d1 Alb Alcam Anp32a Apoa5 Apoc1 Apoe Araf Arg1 Arhgef7 Tat Atg101 Atp2b1 Atp5mc2
Atp5mc3 Baat Babam2 Bckdhb Bet1 Bola1 C18h18orf32 C4bpa C9 Ca3 Camk1 Canx Ccdc47 Ccdc80 Cd302 Cd63 Cdc42 Cdc50a Cdip1 Cdo1 CES5 Cfi Cideb Cisd1 Clec4f
Clp1 Clu Cnot8 Cog3 Comt Cops9 Copz1 Cp Cpb2 Cpd Crb3 Crem Csrp1 Cxcl1 Cxcl12 Cyb5a Cyp2a2 Cyp2e1 Cyp51 Cyp7a1 Ddx6 Dlc1 Dmgdh Dnajb9 Dpyd
Dpys Dstn Dusp3 Eef2 Egfr Eif2s1 Eif5 F5 Fam89b Fndc3b Fos G0s2 Gadd45a Gbe1 Gc Gda Gdi2 Gk Gldc Glmp Glod4 Glod5 Gls2 Gnpnat1 Gsta3
Haao Hal Hmg20b Hmgcs1 Hrg Hsd17b6 Hspa5 Hspa8 Hspb6 Hspe1 Ier2 Igfbp3 Il18 Inpp5b Insig2 Ipo7 Jade1 Jagn1 Jun Kdelr1 Klf6 Pnp Kmo Lamp2 Lcat
Lman1 LOC120101643 Lrp1 Luc7l2 Magt1 Manf Map2k5 Med11 Mgat2 Mlycd Mpc1 Mrps16 Msmo1 Mtarc2 Mtch2 Nae1 Nap1l4 Ndufb8 Ndufs7 Nedd4 Nfe2l2 Nit2 Nlgn2 Nme1 Notch2
Npc2 Npm1 Nsdhl Ntmt1 Nudt21 Nudt4 Osbpl9 Otc P4hb Pah Papss2 Pdcd6ip Pdia4 Pdk4 Pecr Pgap6 Pgk1 Pgrmc1 Plaa Plg Plpp3 Polg2 Pon1 Popdc2 Ppa1
Ppif Ppp1ca Ppp1r3c Ppp2r1b Prdx4 Prodh1 Prodh2 Puf60 Pxmp4 Pyroxd2 Rab29 Rab38 Rarres2 Rbp1 Rcl1 RGD1561181 RGD1565889 Rhoa Rnls Rpl39 Rps17 Rps3a Rras2 Sar1b Sarnp
Sc5d Scp2 Sdf2l1 Sec22b Sec23b Secisbp2l Selenof Selenop Sephs2 Serp1 Serpina10 Serpina3c Serpind1 Serping1 Sert1 Slc22a18 Slc25a20 Slc25a25 Slc35b3 Slco1a1 Smad5 Smim14 Snw1 Spcs3 Spp2
Srd5a1 Srsf11 Ssx2ip Stac3 Stap2 Stat2 Stt3b Sub1 Dst Sumo3 Tcp1 Tfrc Thnsl2 Tmed2 Tmed7 Tmem176a Tmem205 Tmem50a Tmpo Tor1aip1 Tsc22d1 Txn1 Txndc12 Ube2b Ube2g2
Ubqln1 Ugt2b15 Urah Use1 Uso1 Usp38 Vkorc1 Wdr36 Yipf5 Zfp36 Zfp36l1 Znrf1

Gene set: Pioglitazone-1500 mg/kg in Corn Oil-Rat-Liver-3d
